Organism: Homo sapiens
Source: Enrichr library RNAseq Automatic GEO Signatures Human
Set type: genes differentially expressed between conditions of a GEO RNA-seq study

Up-regulated or higher (250):
ABCB8 ABHD12 ABHD2 ACVR2B AD000091.3 AKR1B15 AL136097.1 ANAPC13 ANKRD35 ANKRD52 AP000936.1 AQP3 ARHGAP1 ARHGAP20 ARID3A ARID3B ARRDC3 ARRDC4 ATOSB ATP11A ATXN1L B3GNT3 BACH2 BICDL1 BID
BMERB1 BMF BRPF3 BTBD3 C1QL1 C1QTNF6 C2CD2 C4A CACNA1I CAPN15 CCDC71L CCL28 CD68 CDS1 CDYL2 CEACAM1 CERK CGN CH507-42P11.8 CH507-9B2.1 CHFR CHPF CHST2 CKAP4 CLEC7A
COPZ1 CPLX1 CPM CPZ CTA-963H5.5 CXXC5 CYBRD1 CYP1B1 DAGLA DAP DGCR2 DIP2B DOT1L ECE1 EHD1 EHF EIF2AK3 ELMOD2 ENTPD4 FAM114A1 FAM222B FGD4 FGF19 FKBP14 FNIP2
FRMD8 FRRS1 FURIN FUT3 GALE GDF15 GMPPA GNG4 GNPDA1 GOLGA3 GOLGA7B GOLT1B GPC1 GPR153 GPR157 HAS3 HERPUD1 HMGN2P15 IGF2 IGSF3 IGSF9 IL1R1 IL6R IL7R INPP4A
INPP5F INSR IQANK1 JARID2 KCNK6 KDELR2 KDELR3 KDM7A KHNYN KIAA0232 KIAA0319L LDLRAP1 LHFPL2 LIMK1 LMBR1L LPIN1 LRP10 LRP4 LRRC15 LRRC3 LRRC58 LYPD3 LYPLA2 MADD MCEE
MCFD2 MED8 MEF2D MEX3A NACC2 NAGK NCOR2 NCR3LG1 NDEL1 NECTIN4 NEK6 NEU1 NHLRC3 NINJ1 NPTX2 ORAI2 ORMDL3 OSTM1 PC PCBP4 PCLO PKDCC PLA2G15 PLAG1 PLEKHA1
PLEKHO2 PLPPR2 POFUT1 POGLUT3 PPARD PPM1F PPP1R3B PPP2R1B PRDM1 PRR5L PRRC1 PRSS8 PTAFR PTGES PTPN1 PTPN18 PYCR1 QPRT R3HDM4 RAP1GAP RAP1GAP2 RAP2C RASA3 RASA4B RCN3
RETREG1 RNF141 RP11-109L13.1 RP11-438J1.1 RP11-514P8.7 RPRD1B SDC3 SEC24A SEC24D SEC61A1 SEC63P1 SEMA4C SEPTIN5 SERPINH1 SFXN2 SH3GL1 SLC10A7 SLC17A5 SLC30A4 SLC31A1 SLC35D1 SLC35E1 SLC37A2 SLC39A7 SLC6A6
SLITRK6 SMAGP SMIM29 SNAP23 SNX16 SPATA2 SPRY4 ST3GAL4 STAT3 STK40 SUN2 SUSD6 SYT7 SYTL2 TBC1D20 TCEAL9 TECPR1 TET3 TGIF2 TGOLN2 TIRAP TK2 TMED3 TMED7-TICAM2 TMED9
TMEM127 TMEM184A TMEM214 TMEM263 TMEM35B TMEM65 TMPRSS2 TNRC6C TOLLIP TPRG1L TRPV3 TTC39A TXNIP ULK1 VASN WEE1 WIPI1 YIPF2 ZBED1 ZBTB43 ZCCHC14 ZCCHC3 ZDHHC18 ZMPSTE24 ZSWIM4

Down-regulated or lower (250):
ABCD3, ABHD10, ACD, ADAM17, AFF4, AGL, AL513122.2, ANP32E, ARHGAP29, ARHGAP5, ARK2N, ARL6, ARL6IP6, ARSJ, ATAD1, ATF1, ATP11B, AURKA, BET1, BPNT2, BRCC3, BRI3, BROX, BTBD10, C10orf88,
C4B, CALU, CAND1, CAVIN2, CCDC91, CCNA2, CDC27, CDC50A, CDC73, CDV3, CHCHD7, CHML, CMTM4, CNOT6, CNTN1, COQ5, CTD-2369P2.12, CTDSPL2, DBT, DCBLD2, DDHD2, DDX46, DENND11, DENND5B, DESI2,
DGKE, DIXDC1, DNAJC14, DOCK1, DPY19L1, DPY19L4, EIF4EBP3, ELK3, ELL2, ERLIN2, EXOC4, EYA4, FAM20B, FAM234B, FAM81A, FBP1, FERMT2, FUBP1, FUS, FZD6, G3BP1, GAPDH, GFPT1, GIPC2, GNG12,
GNPNAT1, GPAT3, GPR160, GPRC5A, HERC5, HMGN3, HNRNPR, HOOK1, HSDL2, HSPA13, HTRA2, IFIT1, IL13RA1, IL6ST, INMT-MINDY4, IRS1, ITGB4, JCAD, KATNAL1, KDM1B, KIF14, KIF23, LEPR, LMBRD1, LMNB1,
LNPEP, LNPK, LPCAT2, LRCH2, LTN1, MAGT1, MAP4K3, MBNL1, MED13, MMS22L, MRPS10, MTAP, MTMR6, MTUS1, MXI1, MYCBP, MZT1, NAP1L1, NCOA4, NDRG3, NDUFC2-KCTD14, NF1, NFIB, NIN, NOTCH2,
NPHP3-ACAD11, NR2F1, NRAS, NRIP1, NUDT15, NUP43, NUS1, NXPE3, OGFRL1, ORC3, OSBPL10, OSBPL9, OTUD6B, PAK2, PBRM1, PCNX4, PDE3B, PDE5A, PDGFC, PDZD8, PGGT1B, PGM2L1, PHF6, PICALM, PIGX,
PLEKHA3, PLEKHB2, PPARG, PPAT, PPP2R5E, PPTC7, PREPL, PRKAA1, PRKAR1A, PRPF40A, PSIP1, PTMA, PTPN11, PUDP, RAB2A, RACGAP1, RANBP6, RCN2, RELL1, RGPD8, RP11-124L9.1, RPIA, RPL11, RYBP, SAMD12,
SAMHD1, SART3, SEC23IP, SEMA4F, SERINC3, SERTAD2, SF3B6, SGMS2, SH3D19, SHLD2, SHQ1, SLAIN1, SLC12A2, SLC25A30, SLC26A2, SLC35F5, SLC39A10, SLC71A2, SLC7A11, SLMAP, SMAD1, SOCS5, SRPRA, STIL, STMN1,
STRN, STX7, STYX, TAB3, TAF1B, TBCA, TBL1XR1, TBX18, TCTN3, TDRD3, TDRD7, TFCP2, THAP12, TLNRD1, TMED10, TMEM14C, TMEM170A, TMEM170B, TMEM181, TMEM255A, TMEM38B, TMEM50B, TOPORS, TPX2, TRDMT1,
TRIM25, TSN, TSPYL1, TTC33, TTPAL, TWF1, TXNRD1, UBE2E3, UGT8, UHMK1, VAMP7, VDAC1, VEZT, VPS36, VPS50, VSIR, WASL, WWP1, YAP1, YTHDC1, ZDHHC21, ZNF101, ZNF146, ZNF32, ZNF677

Gene set: Non-Genetic Involving B4 Paxillin GSE155605 2
Study: GSE155605
